Organism: Homo sapiens
Source: BioGRID ORCS
Library: Avana (CRISPRn, knockout, Cas9)
Format: Pool, negative selection
Genes scored: 17670
Analysis: CERES
Hit criterion: Score.2 (FDR) < 0.05
Study: Meyers RM (2017), PMID 29083409

Hits (1680):
PSMB3, RPL23, SNRPD1, TBC1D3C, RAN, POLR2L, WEE1, PSMB6, SS18L2, NIP7, RPL12, TXNL4A, CDC45, WDR43, CDC123, VPS25, RACK1, RPL37, EIF2S1, SNRNP200, AARS1, DONSON, COPB1, POLR2I, PSMA6,
GINS2, PSMA3, RPS6, RBM22, RRM1, PRPF19, CLNS1A, YARS1, SYS1, NEDD1, RPS20, RPL11, DDX49, PSMD14, RRM2, LSM2, RPL4, RPL27, ZMAT2, UTP4, RPL9, TARS1, FARSB, KIF11, SPC24,
PAFAH1B1, TOP2A, SNRPF, MED11, LUC7L3, PHF5A, ANKLE2, NCAPG, SMU1, SRSF3, MAK16, RUVBL1, DBR1, PSMA1, NUP43, POLE2, SARS1, RUVBL2, MMS22L, SFPQ, ATP6V0C, UTP15, ETF1, POLR1C, PPWD1,
PRPF8, CHMP2A, SNRPB, POLR2J, CDCA8, BUB3, ORC6, CHAF1B, RPS11, CDAN1, YRDC, DDB1, BUD31, CCT3, PSMD7, HAUS1, CDK7, XPO1, POLR3A, DPAGT1, PDCD2, ESPL1, HNRNPH1, TBC1D3H, RPS29,
TSR1, CENPW, NCBP2, PDRG1, RNGTT, RFC2, RPA1, THAP1, ATP6V1F, SOD1, POLD3, ELOB, SF3B4, DHX37, GEMIN5, CDC16, NEDD8, PRPF31, RPP40, AIRIM, SUPT6H, TXN, PSMB5, POP5, TIMM10,
VCP, ISCU, RPL18, CDC27, CDC5L, POLR2B, PLK1, SF3B3, PCNA, LYRM4, SMC2, RFC3, SRSF2, LRR1, XRCC6, CIAO3, DNAJC17, RPL19, YARS2, KPNB1, CCT4, TPX2, GPN2, NDC80, TRMT112,
TRRAP, MASTL, POLR2A, SF3B5, PRELID1, CDC23, EIF3A, SF3A1, XAB2, TIMELESS, MIS18A, SAE1, SRSF7, TRAPPC1, DTYMK, TUBB, RPS9, CENPK, SNAPC5, RPL10A, NCAPD3, NARS1, INTS11, RPS19, CPSF1,
GINS1, EIF3CL, SF1, PSMD6, SNRPA1, NUF2, EIF3G, ZPR1, RPL32, ATP6V1B2, RPL24, TUBG1, COPS5, PUF60, FAU, RAE1, KARS1, HEATR1, DYNLRB1, RPS16, SAP30BP, PRIM1, RSL24D1, SPOUT1, PRPF38B,
BIRC5, CDK1, AFG2B, CHMP6, RPL8, KIF18A, MCM7, LTO1, POLR3K, POLR3H, EEF2, ATP2A2, HAUS5, CKAP5, MED30, HSPA9, AURKB, POLR2D, CCND1, PELP1, GUK1, HNRNPK, RPS13, WDR75, EXOSC8,
TBCB, MTBP, CTCF, PMPCA, COPB2, LSM8, RPS15A, CARS1, ANAPC11, CPSF4, DUT, VHL, BUB1B, H3C15, EXOSC4, COPS6, UTP20, RACGAP1, SBDS, DDX55, TMED7, SNW1, METTL16, RPP21, GTF2B,
EIF3I, URB1, FBL, U2AF1, PDCD11, DHX8, TRNT1, ANAPC2, RPL27A, SNAPC1, SSU72, EIF3D, POLR3B, PAK1IP1, ZNHIT2, SRBD1, DNAJC9, WBP11, UBTF, IK, ALG11, ARL2, RPL31, DYNC1H1, DDX47,
PFDN2, MTREX, BRF2, SNRPD2, NMD3, SNRNP25, PCF11, DDX41, WDR74, ECT2, TINF2, PSMA4, ELP5, RPS28, RPLP2, EIF3E, NUP93, ATP6V1A, RPL7A, SF3A2, OSGEP, PSMB4, WDR82, CDC6, NOP10,
RBM25, NOP58, MRTO4, CDC20, NELFB, PPIL1, DDX56, TOP3A, MARS1, TOMM22, DHX33, SNAPC3, TAF6, CFAP298, DAD1, MCM2, TRAPPC3, RRS1, PSMG4, H2BC11, RPS3, SOD2, HSPE1, PSMA7, EIF2B2,
RRP12, SSRP1, RAD21, RCC1, RPL26, NHLRC2, RABGGTB, NIFK, RMP64, PCBP2, DCTN6, CDC7, BRIX1, KRI1, WDR77, SRSF11, DHDDS, SLU7, ALDOA, RBM8A, MRGBP, ZBTB11, RPL14, CLTC, TTC27,
PSMD3, CIAO2B, SNRPG, NFS1, CPSF2, MIS18BP1, POLR2C, CENPN, CRCP, HARS1, DDX10, WDR12, BUD23, WDR18, ECD, PHF12, ELL, PMF1, UBL5, AURKA, KIF23, PSMD13, BORA, EIF5, DHX15,
PSMA2, RSL1D1, QARS1, SNRPC, NCAPG2, PRPF6, CHMP4B, MAD2L2, MNAT1, ANAPC4, PSMA5, NOL9, RPL3, NOL10, RPL7, FOXD4, COPA, SBNO1, CHEK1, FCF1, NUDT21, EP400, POLR2E, CENATAC, SHQ1,
U2AF2, PSMB2, MCM5, SF3B1, CHD4, NOC3L, EIF4A1, RPS25, MDN1, THOC7, NOTCH2NLA, MCM4, SUPT5H, RPS14, DTL, POLE, PRMT5, ILF3, OR4F4, SNRNP70, NRDE2, PRC1, ZNF207, ATP6V0B, EIF3B,
WARS1, ZNF830, MRPL33, PPP1R8, SPC25, NAA50, GEMIN6, MARS2, LSM6, INTS5, ALG2, TCP1, TAF1C, LONP1, UBE2M, TANGO6, TONSL, SNRPE, RPA2, PMPCB, SEC13, GTF2A2, PWP2, POLR1A, INTS3,
RPL18A, RPL5, RABGGTA, RPA3, DCTN5, SMC4, EIF1AD, ZMAT5, CTNNBL1, COX7C, MED8, SDHD, CWC22, HYOU1, GSPT1, NLE1, ACTR1A, CNOT3, GRWD1, ARCN1, NOP2, UBA2, TRAPPC4, EXOSC10, PRMT1,
DCLRE1B, PAM16, NSF, RPL35, NACA, ERCC2, CHERP, RPS17, POLR1H, USP5, SDE2, PABPN1, ERH, POLR1F, SENP6, PPP2R1A, PSMC3, EIF3M, SNAPC2, NOP9, MRPL21, RPL36, EXOSC2, RBBP5, UQCRH,
SRP54, SMG1, SMN2, NOP16, SF3B2, GPN3, TOMM40, TUBGCP2, WDR5, FNTB, CEP43, U2SURP, PPP4C, BYSL, RNPC3, RPS8, WDR55, COX17, RPLP0, RPAIN, TRIAP1, IMP3, RPS12, GGPS1, PAXBP1,
PFDN6, TBCA, NUP85, PCBP1, JAZF1, RPL17, DYNC1I2, HINFP, DDX54, TRAIP, NCBP1, WDHD1, NOP56, CSE1L, TTC1, NOB1, LSM3, MED1, SART1, LETM1, COPS4, TICRR, POLR2H, PPA1, DDX24,
PLK4, MRPL57, PPP2CA, POLD1, RPS24, PSMD4, RTTN, ELP6, SLC7A6OS, POLR2K, DDX27, SYMPK, GPN1, CPSF3, TMA16, BCLAF1, NAA15, SMC3, CCNA2, RBM39, CHAF1A, PELO, INTS9, EIF3H, NXT1,
SNRNP35, IPO11, INCENP, AFG2A, GTF3A, URI1, CINP, RPL13, SRRM1, HMGCS1, GRPEL1, EMC3, CUL2, MRPL27, NDUFS5, CDK9, SMG6, GRB2, YKT6, VARS1, CDIPT, MVK, POTEG, RGPD6, RPS3A,
NOP14, PSMC5, RPN1, AQP7, EEF1B2, CIAO1, NAE1, TTI1, RMI1, CAPZB, PSMD11, NVL, CACTIN, IMP4, EXOSC6, IFITM2, LSM7, RPL37A, CCT2, TUBGCP5, HAUS6, RPAP1, CLP1, HSPA5, SNU13,
TYMS, UBA3, SRFBP1, WDR7, DPH3, ZNF559, ACTR6, ALG14, HNRNPC, RNPS1, RPS27A, UPF2, CSTF1, NDE1, KRR1, PDAP1, MED6, TUBE1, GINS4, RPSA, BCL2L1, DDX42, POLA2, SYF2, PKMYT1,
EIF4A3, USP36, EIF3F, CDT1, FMC1-LUC7L2, NAT10, IPO7, DARS1, ST20-MTHFS, KANSL2, PRPF40A, ELP1, GTF2E1, CHMP3, FBXO5, NSMCE3, INTS4, CENPH, PRPF38A, RFT1, TUBGCP4, IARS1, SACM1L, COPS8, EIF6,
SMARCB1, HIRA, DHPS, CDC42, CMTR1, SAP18, ZNG1B, SLC39A7, CCNK, PSMC6, RPP30, YJU2, MED17, OIP5, NOC4L, PSMD2, ANKRD20A2P, TNPO3, GGTLC2, NUP205, SCFD1, XRN2, MFAP1, HAUS3, RPL23A,
CHCHD4, TAF7, SEH1L, FAM86B1, PPIL4, CCNH, NUS1, MRPS21, GINS3, ISY1, PSMC2, KANSL3, H2BC13, PSMD1, ATF4, USP7, AK6, TAF8, CEP131, RBBP8, BMS1, TRAPPC11, CYCS, TFRC, HJURP,
ATP5F1E, CYC1, CCT5, FIP1L1, UFD1, PI4KA, CUL1, PNKP, ZNF468, MCM3AP, GEMIN4, PSMG3, SNRNP27, ACTR8, TICAM2, NSMCE1, KIN, RPE, MED7, PHAX, PTPN23, HAUS4, H2BC6, ZNF492, TBL3,
AQR, CDCA5, TERF2, SMG5, WDR1, NCAPD2, CIAPIN1, ILF2, TARDBP, ZNF676, EEF1A1, SRP14, INS, GARS1, ELAC2, RPN2, UBE2D3, INTS1, SRP72, UBE2I, NUP133, NRF1, CHCHD1, YY1, IRS2,
KRTAP4-2, PTPA, TNNT2, ELP3, RBM19, YJU2B, MAD2L1, PHB2, HSPD1, IFITM3, PIK3C3, MMS19, CEP192, PPAN, MRPS23, DDX23, DSN1, RPS15, RBM28, ACTR10, CCNL1, PLRG1, RAD51, SEM1, TCOF1,
PDCD6, EPRS1, EFTUD2, SMNDC1, PPP1R10, GAPDH, KNL1, DDOST, OTOP1, BRF1, EIF4E, ROMO1, PPARGC1B, CHMP5, NXF1, TXNRD1, PRPF3, KAT8, UTP3, RUMY2, POLR2F, VMP1, ZBTB35, SLC25A10, RPL38,
TRAPPC8, ACIN1, SDHB, RPL15, SULT1E1, MDM2, COPS3, TAF5, ZNF253, KLC2, CDK11A, HARS2, RBBP4, ZNHIT3, ATP5F1B, RHOQ, EIF2B3, ZNF574, RBM17, PDCD6IP, RIOK1, CHORDC1, OSTC, DDX11, RRP15,
GPS1, SEC61A1, MAT2A, THOC3, SNRNP40, MED22, XRCC5, CENPT, POLR2G, RNMT, PRPF4, ACTR2, SGF29, INTS6, EXOSC7, MED26, NUTF2, TUBB8, HNRNPM, FEN1, RBAK-RBAKDN, VPS13D, POLR1E, CYP2A13, CNIH4,
NUBP2, SPDL1, THOC1, RPS23, PWP1, NPIPA1, SERBP1, ZC3H8, SUPV3L1, TARS2, VMA12, CWF19L2, NCAPH2, GJA3, RPP14, MYC, NOL6, MRPL12, TUT1, CMPK1, CRNKL1, DENR, CCDC174, SEC61G, SART3,
PKM, STX5, ESF1, CYB5R4, RBBP6, RPF2, ICE1, IARS2, EIF5A, CSTF3, POLR1B, CENPA, LSM4, RFC5, SFSWAP, RAD9A, DNAAF10, RBM14, EWSR1, EXOSC3, TTI2, TSPYL5, CCDC59, COQ4, COX5A,
MRPL38, MRPL4, RPS27, NDUFA6, TEX10, SLC25A3, ANAPC5, MICOS10, PPP2R3C, NBPF3, SNRPD3, MRPL10, AHCTF1, THG1L, GNL2, H3C13, ARMC7, NMT1, ACTL6A, CCDC86, RPLP1, SLC35A1, ATP6V1G1, RRN3, C19orf53,
GTF2E2, DDX51, GSTT2B, CENPX, WNK1, GMPS, NDUFB10, VMA22, TEDC1, SINHCAF, ZC3H18, USP17L5, H2AC20, H2BC14, COG3, COPE, UQCRQ, PGD, PRELID3B, UPF1, SRCAP, ZNG1E, YBX1, RPL6, PAF1,
EXOC3, EIF4G2, RPL36AL, GET3, SPCS3, TMEM258, DHFR, ABCF1, EIF4B, DMAP1, VRK1, PLA2G10, EBNA1BP2, TTF2, NDUFAB1, PHB1, CDC40, C8orf33, TOPBP1, GTPBP4, MVD, HDAC3, SPRTN, SF3A3, RPS2,
CFAP20, RIOK2, MED9, DCTN2, RPL34, MOCS3, RAD51D, CTDP1, VPS51, TUBGCP6, STAT5A, BRCA1, ATP6V1D, TSG101, HYPK, POLR3F, NSA2, ZCRB1, OR1E2, PPP1R15B, RPS7, UBQLN4, MIS12, AGAP6, PRRC2A,
BOP1, MRPL43, ANAPC1, CLSPN, EPOP, SPCS2, NPB, RARS2, DNAJC8, EXOSC5, PCID2, 729574, MRPL41, LSG1, LPA, MTOR, E2F6, LARS1, AAMP, DNM1L, ZW10, SPDYE1, UBR5, FRG2, TAMM41,
SETD1A, GCN1, NAA35, KRABD5, NPM1, SIN3A, TBCC, LTV1, MRPL45, NUDC, NOS1AP, PTCD3, KNTC1, IPO5, POLD2, KRTAP5-7, HNRNPU, COXFA4, NUP214, YEATS2, GOLGA6L1, USP8, UBR4, HLA-C, SDC1,
CACNB3, PPP1R7, MYBBP1A, ANAPC15, METTL14, UQCRC1, SUMO2, SEPHS2, GOLGA8K, MRPL39, YEATS4, PPY, EMC7, NDUFA11, CPNE7, SRRM2, TBCD, NDOR1, CENPE, UQCRC2, MRPS6, BANF1, ISL1, NPAT, SUGP1,
LCE1C, POGZ, MYCBP, MTRNR2L8, RPTOR, SUPT16H, CCNB1, AHCY, TRAPPC5, ALG1L1P, NOL8, RTCB, MED4, EFL1, FDXR, PNN, INTS8, EIF2B4, NUDT4, PES1, NDUFB6, XPO5, CDC37, SMARCE1, BDP1,
NFYB, SON, MRPS11, WDR46, NOL12, NOP53, HAMP, MYO1H, GLE1, FDPS, RRP7A, FXN, COPZ1, H2AX, PTMA, HSD17B12, NUP98, ABCE1, SKP2, IPO13, PRAMEF5, MCMBP, NUBP1, RPS18, PPP4R2,
ATP6V1E1, DPPA5, WBP1, RBMXL1, ADSL, SUGT1, C9orf78, UTP18, PNPT1, KIF14, PPP1R2, LENG8, GBF1, NUP160, INTS7, ATP5MF, PPP1R11, BRCA2, COIL, THOC5, MSTO1, MED18, RAC3, ATP5F1C, WDR3,
RPS5, RPL28, MST1, MPHOSPH10, NELFA, NDUFB4, MLST8, PPIA, DICER1, MYBL2, AKIRIN2, NCAPH, PFN1, NUP88, TFDP1, TAF10, NHP2, COA7, UBE2L3, UBE3D, MCM3, FAM133B, XRCC3, CEPT1, ZNF407,
COPS2, ZNF687, TTK, TEPSIN, CENPC, NFKBIE, TACC3, HNRNPR, RBM48, DDX6, TFB2M, LIN54, OGDH, CHMP1A, ATP6V1C1, CAP1, GATA3, DCTN3, CNOT9, ADRM1, PYM1, VPS41, HMGA1, MEPCE, POP1,
BARD1, USPL1, WDR70, OR4F21, CEBPZ, CPSF6, CKAP2, PSMC1, ATP1A1, CNOT2, H2BC4, GNB1L, PABPC1, TEDC2, TIMCC, MRPL36, HMGN2, SASS6, OR5K2, LIAS, PSMB1, AATF, KRT10, KLHL11, MRPS22,
NPLOC4, UPF3A, EIF2B1, ANKRD49, ALG1, HOXC10, EIF1, MRPL53, SNIP1, PSAT1, GALP, GSDMA, CSNK1A1, MED28, SARNP, ACO2, KCMF1, H2BC3, SDAD1, ORC1, TIPIN, WDR33, FARS2, TSFM, NRBP1,
ZFP69B, MRPL35, PSME1, MRPS18B, METTL23, H2AC4, EEF2KMT, H2AZ1, UBAP1, NDUFB3, METAP1, PPIL2, SLC35B1, WDR25, SMG7, ABHD13, BANP, ZNF236, MRPL14, PLGLB2, INTS14, TMED2, TUBGCP3, SRSF1, MRPL18,
RAD17, CCAR1, ARL4D, NDUFA8, ZNF442, ARFRP1, TLN1, TTC4, CNOT1, POLR3E, SURF6, TSEN54, MRPS24, GTF2H2C, NDUFAF8, DDX52, OR11H1, MRPL16, HOXD11, ARF4, SPATA31A6, SKA3, VPS28, GMPPB, PSMD8,
COX11, GLRX3, RBM42, NUP62, TMSB10, STIMATE-MUSTN1, DNAJA3, KDM2A, BOLA2, ATR, UBC, KTI12, TPT1, LRPPRC, CCT8, WDR83OS, TRA2B, MED29, CDC73, BRIP1, SDHC, NUP155, MRPS27, MSRB1, URM1,
TBC1D3B, ZFC3H1, PSMD12, ATL2, MTRNR2L1, MSI2, UTP23, ARGFX, PHOX2A, RNF14, TFIP11, METTL3, SLC16A5, PPP6C, TMEM184A, PREB, H2AC8, COG2, MRPS7, VEZT, ZRANB2, SGO1, LSM12, SSBP3, DDX18,
HMGCR, CIAO2A, AFG3L2, ZNG1C, EPN3, SETD2, NDUFS3, NDUFA2, HYCC2, STON1-GTF2A1L, GNL3, GLRX5, FOXD4L6, EARS2, VIRMA, TELO2, SMC5, USP10, UQCRFS1, GABPA, ORC3, TPI1, KRTAP10-9, TPR, FLT3,
ELOA3BP, DDX46, GTF2A1, C6orf15, RPAP3, MCM6, VPS18, MRPS5, RRP1, PGS1, PRDM10, TIMM22, TRPM7, ZNF284, MAX, DCLK1, ZNF816-ZNF321P, NDC1, DPM2, DPH6, SREK1, ABHD11, PYROXD1, PSPC1, NDUFB7,
ZDHHC11, C17orf58, SRPRA, CDK6, IFT70A, COG8, COG6, RCC1L, FARSA, SKP1, SNAPC4, CTU2, SRP19, CSNK2B, ASF1B, NUP107, NDUFS1, CCDC9, GTF2H1, SRP68, LRWD1, GAR1, RSRC2, YPEL5, MAP1LC3B,
GFER, OR7A17, SLC9B1, EIF4G1, NUCB1, HNRNPL, CHTF8, KATNB1, RAD51C, NAA20, H2BC15, EEF1G, OR2T33, RABIF, ANAPC13, C1D, H2AC13, SNUPN, SF3B6, RCL1, AARS2, PRR5-ARHGAP8, NDUFB8, ZMYND8, MRPL50,
EMC1, OR2T29, GJC1, LSM11, RPAP2, OLFML3, HNRNPA1L2, DDN, PFDN1, COX5B, SLC6A6, REV3L, CLDND1, OR1D2, TSEN2, POT1, SEC16A, ZNF763, COPG1, MT2A, DDX59, CUL7, H2BC21, COG4, AGBL4,
PCM1, ZCCHC9, RTRAF, FRG2C, MOK, SLC9D1, PFDN4, NDUFAF3, MED21, PSMG2, MED10, DNM1, RANGAP1, ERVW-1, LAMTOR4, STX18, RPS19BP1, GTF2H4, UQCRB, MED19, KRT8, RHOA, OR2T3, PPP6R2, OR7A10,
MRPS16, OGFOD1, ZNF254, SLC25A19, DR1, UBE2O, SNF8, ETV3, MBD3L2, DDX5, TIMM9, NFYC, TMEM97, SRD5A3, CBX1, NKAPD1, DIS3, RNF4, GAB2, GALK1, SLC2A1, TOP1, EDC4, ZBTB45, TGIF2-RAB5IF,
PPME1, CFDP1, ATP5MC1, PRAMEF6, ZFP90, RPL17-C18orf32, QRICH1, RTF2, HAPSTR1, E4F1, KMT2D, MRPS25, POLR3C, RAP2A, H2BC18, OR8A1, BCS1L, FBXW11, TMCO5A, SMUG1, DHFR2, PRKRA, FNBP4, CDK2, KPNA6,
POLR1G, ESS2, MRPS12, KIF22, BCAS3, RPL41, EXOC1, KRTAP15-1, RPUSD3, NOL7, ELP2, BAK1, C19orf67, PFDN5, HOXD13, GFM1, DCTN1, TOMM20, SARS2, TERF1, GOSR2, ZACN, PEF1, CEP85, YAE1,
SMG8, PPIP5K2, DROSHA, ISCA2, C16orf86, MRPL34, MEX3A, LRRC37B, MRPS14, SNRPA, TM7SF2, EPSTI1, TRIM49C, EXOSC1, RNF103, EMC4, MRPL49, SEC63, OR3A3, GTSE1, LINC03124, HMGB1, PRKRIP1, PRORP, APC,
NBPF15, HAUS8, HSCB, MRPL20, FASTKD5, DPY19L2, UBA52, SUPT20H, DDX19A, PSMC4, SRSF6, KAT5, NDUFS8, PARN, ZNF155, BRD4, UTP11, ERAL1, C12orf56, MYCN, ATP5ME, SLC35G3, UBXN4, CEACAM6, UQCC2,
FAM25G, DCAF6, QRSL1, COX10, GABPB1, STRN, LTBP3, HIGD2A, ITGB7, PPIAL4D, GOLGA6A, TVP23C, CLPS, MRPL2, DCTN4, SLC4A5, CGB5, MRPL55, PNO1, SLC25A26, TSSK4, RNF8, CDH15, METAP2, SPDYE2,
KRT6A, MZT1, LRRC37A3, CLK2, COASY

Screen: Cell-essential genes in MHH-NB-11
To identify gene hits at an FDR < 0.05, ORCS estimated FDRs for the CERES Avana dataset using customized gold-standard positive and negative sets of genes. The custom positive set included genes essential in at least 90% of cell lines in both the CERES Avana dataset (PMID:29083409) and the 10 lines included in Bertomeu et al. (PMID:29038160). The custom negative set included genes essential in zero cell lines from one of the two datasets and in <=10% of the other dataset.
Cells: MHH-NB-11 (Neuroblastoma Cell Line)
Setup: Timecourse, 21 Days
Phenotype: cell proliferation
